Organism: Mus musculus
Source: Enrichr library Aging Perturbations from GEO
Set type: genes differentially expressed between older and younger samples
Resource: http://www.ncbi.nlm.nih.gov/geo/

Up-regulated or higher (459):
Scg5, Sowaha, Laptm4b, Zfp931, Klf9, Nme1, Rida, Csde1, Vdac2, Hnrnpu, Qdpr, Psd, Abr, Pkia, Neurod6, Septin9, Zbtb18, Atp6v1g1, Glyr1, Abhd3, Ssr3, Frrs1l, Celf4, Tsc22d3, Srp14,
Nap1l2, Chn1, Degs1, Ptges3, Rab10, Atp5pd, Atp5pb, Hsph1, Ddit4, Cacnb4, Ndufs2, Snx2, Sez6l2, Vps35, Fkbp3, Olfm1, Egr3, Rtn4, Tspan3, Tceal3, Got1, Hsp90aa1, Adcy1, Eef1g, Hmgn2-ps1,
Ptn, Eif2s3x, Bhlhe40, Isca1, Matr3, Canx, Vdac3, Nptx1, Akirin2, Idh3a, 3000002C10Rik, Rps12, Gja1, Rcn2, Actr3, Hba-a2, Map1lc3b, Arl8b, Eef1b2, Cct2, Tafa2, Cdc50a, Ldha, Calm1, Laptm4a,
Vapa, Tcl1b3, Hmgb1, Nptn, Cct5, Zbtb11, Ndufa8, Atp6ap2, Ccn3, Tmem47, Rab5a, Arpc1a, Vti1b, Ndrg2, Septin7, Cnr1, Napb, Igip, Tspan13, Itm2c, Trf, Bnip3l, H2bc13, H3f3b, Arl6ip1,
Ncdn, Rpl14-ps1, Ndufa2, Hbb-b1, Rpl11, Pcdh9, Fbxo11, Scp2, Atp6v1a, Brk1, Uqcrh, Gjb6, Amph, Syt16, Lztr1, Ppp3ca, Calm2, Dzank1, Tomm20, Oxct1, P4htm, Rab18, Ywhaz, Lgalsl, Mertk,
Etv1, Prnp, Ndufb5, Caln1, Arl2bp, Rps8, Ly6c1, Enpp2, Atp6v1d, Cfap36, Atp6ap1, Sdhb, Ghitm, Mob4, Klhl2, Mpc1, Amd1, Pcdh8, Pfn1, Serinc3, Prdx1, Pfn2, Hnrnpa3, Arl1, Atp5po,
Rnaset2a, Cct6a, Psmd6, Golga7, Scoc, Klhl9, Uqcrc2, Dazap2, Eid1, C78339, Rtn3, Rab2a, Pdpk1, Pnma8a, Ndrg3, Grm5, Nfix, Cdc42, Vsnl1, Hnrnph2, Arpc3, Ubqln2, Rps2, Arpc5, Aldh6a1,
Smim14, Skp1, Eif1, Ppp2ca, Gabrb1, Pura, Prkar1a, Tceal9, Bmi1, Ap4s1, Itm2b, Manf, Scd2, Hexb, Pgrmc1, Ppp1cb, Atl1, Macroh2a1, Gnai1, Tspyl4, Spop, Cck, Pkp4, Rpl13a, Ctss,
Dstn, Serbp1, Dnajb9, Fkbp1a, Celf5, Xbp1, Kctd12, Stum, Ywhaq, Nap1l5, Park7, Pdia3, Uqcrfs1, Cyc1, Il33, Mien1, Rheb, Tpi1, Pgbd5, Htra1, Slc4a10, Cycs, Snap91, Capza2, Atp6v0e2,
Sgk1, Vxn, Rab6b, Cox5a, Polr2g, Vstm2a, Fam107a, Atp6v0c, 2900097C17RIK, Paics, Rpl6, Grsf1, Scg2, Ube2e1, Acsl3, Bsg, Fam217b, Nefl, Rab11a, Apba2, Wnk1, Cdc123, Mff, Vbp1, Ppp1cc,
Smim13, Map2k1, Ndufc2, Dbi, Syt4, Gdi2, Magee1, Ubqln1, Plpp3, Mat2a, Tubb2b, Stmn4, Dynll2, Prdm8, Slc25a4, Mdh1, Gatd3a, Gm19439, Tcf4, Mapk10, Selenok, Morf4l1, Tmed2, Atp1a1, AY036118,
Lrp11, Homer1, Arl6ip5, Ramac, Snca, Slc24a3, Wipf3, Iqschfp, Ppp1ca, Plp1, Gm13363, Arf1, Sub1, Tkt, Ociad1, Erh, Chchd2, Synpr, Gpm6b, Mobp, Brinp1, Itfg1, Dnaja1, Dhx15, Snx17,
Atp6v1b2, Prxl2a, Nfkbia, Mt2, U2af1, Ndfip1, Srsf3, Atp6v1c1, Sdf2, Rab6a, Mdh2, Eif4a2, Amfr, Gabarapl1, Rapgef2, Celf1, Wdr82, AW046287, Rnf145, Hsbp1, Tmem50a, Dctn6, Elmod1, Lrrc58, Rhoa,
Aco2, Gm5643, Zfp365, Lamtor5, Tubb2a, Oat, Mal, Timm17a, Fus, Mat2b, Dnajc7, Id4, C1ql3, Eif4a1, Fam171b, Serinc1, Pls3, Eif5a, Uqcrc1, Dync1i1, GM19420, Trim2, Hsd17b12, Tspyl1, Smim15,
Pomp, Cdc42se2, Prkaca, Atxn7l3, Smim48, F3, Gm14419, Hpca, Arxes2, Selenop, Mllt11, Snap25, Mettl9, Ap2b1, Rpl8, Sh3bgrl, Tmx2, Tmed9, Morf4l2, Ppp3r1, BC094435, Cd81, Rtl8c, Rpl7, Cltc,
Eif4g2, Taf9-ps, Cadm4, Syt11, Dner, H3f5, Cstf2t, Ndufv1, Hspa5, Wdr7, Ppp1r3c, Mtpn, Atp5f1b, Ndufb6, Ywhag, Usp33, Rraga, Hnrnpk, Mrps33, Mrfap1, Psap, Ptma, Necap1, Mapre2, Itgb8,
Glrb, Arhgef9, Gm8225, Bhlhb9, Sqstm1, Psmb4, Dynlt3, Fbxl16, Ttc3, Atp5f1a, Scamp1, Crym, Glul, Calm3, Hspd1, Rab3a, Gm2710, Rbbp7, Cnn3, Ik, H3f3a, Gabra1, Ddx5, Oaz1, H2bc4,
S100b, Rps27a, Nrsn1, Ywhab, Mal2, Ahcyl1, Swi5, Naca, Gad1, Pink1, Ube2e3, Gm13430, Dgkg, Sparcl1, Csrp1, Eif3i, Suclg1, Prdx5, Slc2a1, Mtmr6, Ran, Ubl3, Ubc, Rtn1, Rplp0,
Rpl36a, Actr2, Zcchc18, Pgk1, Ly6h, Hsp90b1, Pgam1, Cacybp, Camk2b

Down-regulated or lower (141):
9630010G10Rik, Actg1, Adgrb2, Aldoa, Aldoc, Aplp1, Arhgdia, Atp1a3, Atp1b2, Atp5mk, Atp6v1g2, Basp1, Calr, Camk2n1, Camta2, Cfl1, Clstn1, Cnih2, Cox5b, Cox6b1, Cpne6, Cst3, Ctxn1, Cyp46a1, Daam1,
Ddn, Dnm1, Eef1a1, Eef1a2, Erdr1x, Ero1a, Fam131a, Fam81a, Fth1, Gapdh, Gfap, Gm10268, Gm10335, Gm12481, Gm16374, Gm4076, Gm5805, Gm6788, Gng3, Hnrnpdl, Jph4, Kif5a, Kifc2, Lamtor1, LOC100048552,
LOC100504949, Malat1, Mapre3, Meg3, Mink1, Mlf2, Mt3, Nbea, Ndrg4, Ndufa13, Ndufv3, Nnat, Cnp, Nudt3, Pebp1, Phyhip, Pkm, Plekhb1, Ppia, Ppp2r1a, Prkce, Prkcg, Ptgds, Ptk2b, Ptms,
Rhob, Rpl13, Rpl17-ps10, Rpl18a, Rpl22l1, Rpl23, Rpl23a, Rpl27a, Rpl28, Rpl3, Rpl31-ps12, Rpl34, Rpl35, Rpl36, Rpl37a, Rpl38, Rpl39-ps1, Rpl41, Rpl9, Rplp1, Rplp2, Rps10, Rps11, Rps14, Rps16-ps2,
Rps17, Rps18-ps6, Rps19, Rps21, Rps23, Rps26, Rps27rt, Rps28, Rps29, Rps3a1, Rps6-ps4, Scn1b, Selenow, Septin5, Slc17a7, Smarcc2, Snap47, Sncb, Snhg11, Snhg8, Snrpn, Spock2, Sptan1, Sptbn2, Srsf5,
Stxbp1, Syp, Tecr, Thy1, Tle5, Tma7, Tmcc2, Tmsb4x, Tpt1, Ttr, Tuba1b, Tubb4a, Ubb-ps, Uba52, Uqcrb, Ywhah

Set: Mouse hippocampus 9 months vs 20 months GSE48911 aging:391
Study: GSE48911
